# CPC010 MCF7 24H-BRD-K43782924-10.0

Organism: Homo sapiens
Source: Enrichr library LINCS L1000 Chem Pert
Set type: genes differentially expressed after treatment with a drug or compound
Resource: https://clue.io/

Up-regulated or higher (40):
- ABCE1 (ATP binding cassette subfamily E member 1)
- ELK1 (ETS transcription factor ELK1)
- CREB1 (cAMP responsive element binding protein 1)
- APBA1 (amyloid beta precursor protein binding family A member 1)
- HIGD1B (HIG1 hypoxia inducible domain family member 1B)
- ASCL1 (achaete-scute family bHLH transcription factor 1)
- CACNA1I (calcium voltage-gated channel subunit alpha1 I)
- DPT (dermatopontin)
- CASP10 (caspase 10)
- SNCA (synuclein alpha)
- GGA3 (golgi associated, gamma adaptin ear containing, ARF binding protein 3)
- ADH5 (alcohol dehydrogenase 5 (class III), chi polypeptide)
- GREM2 (gremlin 2, DAN family BMP antagonist)
- ITGAE (integrin subunit alpha E)
- ENSA (endosulfine alpha)
- MIA2 (MIA SH3 domain ER export factor 2)
- DPM2 (dolichyl-phosphate mannosyltransferase subunit 2, regulatory)
- INVS (inversin)
- SYNGR3 (synaptogyrin 3)
- ACSBG1 (acyl-CoA synthetase bubblegum family member 1)
- CLU (clusterin)
- FBXO9 (F-box protein 9)
- CRB1 (crumbs cell polarity complex component 1)
- RNF34 (ring finger protein 34)
- CACYBP (calcyclin binding protein)
- ASRGL1 (asparaginase and isoaspartyl peptidase 1)
- EBP (EBP cholestenol delta-isomerase)
- PROS1 (protein S)
- HESX1 (HESX homeobox 1)
- COCH (cochlin)
- CEP68 (centrosomal protein 68)
- CEP85 (centrosomal protein 85)
- CBLL1 (Cbl proto-oncogene like 1)
- ATP6V0E1 (ATPase H+ transporting V0 subunit e1)
- GNL3L (G protein nucleolar 3 like)
- ADCYAP1 (adenylate cyclase activating polypeptide 1)
- APAF1 (apoptotic peptidase activating factor 1)
- STK10 (serine/threonine kinase 10)
- CACNB1 (calcium voltage-gated channel auxiliary subunit beta 1)
- CFH (complement factor H)

Down-regulated or lower (19):
ADRA1A ANXA11 ASGR1 ATP8B4 ATXN10 BCL2 BCR CREBL2 DBH DTNA FAM234B GATA4 HAVCR1 IFNA2 INSIG1 ISL1 PPP1R14B PTPN21 TIMELESS
